Gene list: BRD-K79090631_CGP-60474_HA1E_24_h_0.04_um
Species: Homo sapiens
Database: Harmonizome dataset LINCS L1000 CMAP Signatures of Differentially Expressed Genes for Small Molecules
Set type: small molecule perturbation
Association: gene-small molecule associations by differential expression of gene following small molecule perturbation
Measurement: gene expression by L1000 assay

Increased expression (341):
HSD11B1, CXCL9, CTSK, COL11A1, CSTA, ANGPTL2, HSPB8, SLC15A3, OSBPL10, DNAJB6, SERPINF1, CERS6, FMO2, A2M, PERP, SERPINA5, TTC3, ZNF264, FCGR1BP, PLTP, LAMP2, COL6A3, EIF4G3, CST3, PPT1,
IFITM1, MICB, SNX10, EI24, LOC100272216, COL10A1, MECOM, RHOBTB3, CYP2J2, CDH11, TIMP3, ALDH3A2, NMU, CADM1, ADAMTS1, BCL11A, 1060P11.3, NRP1, PCOLCE2, S100A8, C1QB, FRY, EPAS1, CASP10, TOX,
WIF1, EXPH5, CKB, F13A1, PNP, FST, TREM2, TYROBP, CTSC, CLDN10, TMEM164, SLC6A8, ST18, AREG, TMSB15A, PRF1, PRKCB, MDFIC, MN1, CXCL10, CFI, LYN, MSR1, CD4, CHRDL1,
BLNK, LAMP3, ADH1B, MAOA, FLT1, ARHGAP25, UBR7, TGFB1, H4C8, SFTPA2, PBLD, RARRES2, STC1, LYZ, ENGASE, COL5A2, COL3A1, AKR1C3, PCSK1, ATP6V1A, HGF, DENND1B, ADGRL1, SELENOP, VSNL1,
PTGER4, OGFOD3, TIAM1, FGFR3, CD84, PFKM, TUSC3, IDS, MEF2C, COL6A1, CEP70, SCGB1A1, ESR1, BCL6, BCAP31, LDOC1, FABP4, RNASE1, TFPI, ALCAM, KRT19, SPDEF, HLA-DQB1, ADCY1, ITGA4,
MBP, BCHE, FOXF1, IFT57, TCTN1, TSPAN13, CMTM6, GNAI2, RERE, SPARCL1, SELENBP1, METRN, ETV1, AQP1, COLEC12, TMEM45A, DYNC1I1, HCLS1, PPFIBP1, GPM6A, ENPEP, OBSL1, COXFA4L2, RGS16, MMP9,
NCF2, ITM2A, MCOLN1, ATP2C1, CA2, MAN2B1, FOLR1, SPON2, ID1, GUSBP3, PCOLCE, PRSS21, HMGN5, H2BC4, TERF2, ISYNA1, JAG1, ANO1, PRKACB, AHCYL1, ADGRF5, TMEM158, ALDH5A1, TRIM2, COL1A2,
CD74, CD44, POSTN, FCER1G, HMOX1, SCG5, ANOS1, ENPP2, H2BC21, CSNK1D, ACKR3, COL6A2, ADIRF, FOXF2, SULF1, CPM, SEL1L3, DKK3, RGS1, ZNF331, PDGFRA, EMX2, SYT1, PON2, CRTAP,
FXYD3, CTSS, TPSB2, BBX, SLC34A2, COL4A5, SERPINA3, GPC4, CCL8, APOE, EPHX1, CPB1, RBP1, LTBP1, H2BC12, BACE2, MINDY1, RGCC, GPR37, MAGI2, SIK1, ZNF23, SYBU, DMTF1, IL13RA2,
PAX6, C1QA, CPD, ITPR1, SCG2, CXCR4, TFAP2A, CES1, ALDH1A2, ATF3, HTRA1, KCNJ2, TSPAN3, H2BC5, ITFG1, ABCG1, F11R, PODXL, AHCY, FEZ1, CREG1, CD320, NRGN, HSPH1, DPT,
GUCY1A1, P2RY13, H1-2, NTS, GPNMB, TMBIM6, NELL2, ADD3, TFPI2, CFD, HES1, UBE2G2, HLA-DQA1, CD163, FPR3, RGS5, CPE, FRZB, ERBB4, DDOST, IGSF6, PLPPR4, SCPEP1, P2RX5, REG1A,
HSPD1, APLP2, IRF6, EGFL6, EGR1, CHI3L1, RBP4, GULP1, CD302, FBLN1, ORAI2, C7, YIPF3, ARHGAP32, BTG2, APOC1, EPCAM, CHST1, PAN2, CXADR, FOSB, RAB31, DHRS3, VSIG4, SLC35A3,
EIF5A, RPL31, COL18A1, LAPTM5, CSF1R, ABCA1, MAP7, XAF1, BMP4, TPP1, SCGB2A1, TPSAB1, PTPRC, OLFM1, SERPINA1, SDC1, RAMP1, ASPN, NEBL, NR4A2, YME1L1, SPRY1, PRKCQ, PLVAP, ENO2,
SERPING1, TWIST1, CFLAR, MAN1A1, ZBTB35, BHLHE40, COASY, HCAR3, CYB561, PRKAR2B, TNNT1, SGSH, COL21A1, PCLO, EEF1A2, FOS

Decreased expression (254):
RAE1, HOXA5, UAP1, COMP, HMGCR, IGLJ3, DEPTOR, SPINK1, NXN, DNAJB1, CEACAM5, APOD, DLK1, TMEM11, GSTA1, POLE2, RBM34, PFKFB3, AURKA, GATM, GRSF1, ADM, IGF1R, NDUFB2, UBE2C,
IGHM, TUBB, CKS2, TAX1BP3, PTPRZ1, HAPLN1, COCH, MALL, FOSL1, BTG1, NEFH, CTBP2, FOXO1, IGLV3-19, MGST3, TPM1, ACSL1, HMGCS1, PLK2, STMN1, ADI1, VCAN, CENPA, RAPGEF2, CCNB2,
NUP62, PCLAF, FBN1, PUF60, CBR3, SFRP1, TNS1, SPOCK1, CALM3, MSMO1, CDC25B, KRT7, CYP1B1, MARCKS, IER3, IGLL3P, SETD5, DKK1, ADGRG2, DCK, VTCN1, COL1A1, KLK5, UBE2I, THBS1,
S100A6, IVNS1ABP, MYLK, LAMP5, MFAP5, NRN1, KRT14, TUBB3, TCN1, GABRP, CCNA2, KLK10, GPRC5B, PLAGL1, IGFBP4, IGLV2-23, CALD1, ELF5, TRAPPC3, NMI, SMS, LAMC1, TFAP2C, SPTLC2, CCL2,
PLK1, PACSIN3, ARFIP2, CDC25A, UTP3, ATP1B1, IDI1, XBP1, PAIP1, NREP, RFC3, CKAP4, KCNJ16, KRT17, UGCG, PARP2, RNPS1, BNIP3, USP1, FSCN1, MET, GALNT1, NOP56, CAVIN3, PAX8,
GPATCH8, SLC7A1, KDELR3, KLK11, LDLR, TUBA4A, GLS, GNPTAB, IGFBP3, LMCD1, KRT10, IGL, NR4A3, TGFB1I1, LGR4, MKI67, SLC26A2, SERPINE1, NNMT, EIF1AX, SYNCRIP, FN1, NRG1, GALNT3, KRT6B,
SOX10, UBE2S, EIF4E, TBC1D4, TUBB2A, SRSF3, RCAN1, MATN2, NID2, SCAND1, AUTS2, CXCL12, SACS, CSRP2, SERBP1, SERPINB2, JMJD6, PLPP3, MYBPC1, HOXC6, ARPC5L, KLK6, PSMG1, TUBB4B, UGP2,
INHBA, KIF14, MAPKAPK2, PRDX2, HSPA8, IGKV4-1, CREB3L2, RNMT, PFKP, FZD7, TPX2, PDS5A, CRYAB, RCHY1, LXN, CD24, CYCS, CALR, DHCR7, INSIG1, TIMM9, MAGED1, SOX4, CDK1, SH3YL1,
SERPINB5, RFTN1, TNC, CRISPLD2, NEDD9, SQLE, ADAM12, HOXB7, USP22, ADAM10, JCHAIN, DCN, ABL1, TBL1X, BIN1, RHOB, H4C3, ME1, ENC1, TXLNA, CENPU, SLC16A3, VAPA, UPP1, IGHD,
SCGB1D2, LTF, FNDC3B, CLTA, MUC5B, CDC20, FHL2, H2AX, ANPEP, AMD1, ZNF185, SMC4, TSPYL5, MFAP2, CYP51A1, GPX3, SCRG1, HOXA10, MELK, EGF, NAV2, AMIGO2, TYMS, WDR6, PCNA,
ID4, EDN1, NTRK2, SLC25A37
